Organism: Homo sapiens
Source: Harmonizome dataset LINCS L1000 CMAP Signatures of Differentially Expressed Genes for Small Molecules
Set type: small molecule perturbation
Association: gene-small molecule associations by differential expression of gene following small molecule perturbation
Measurement: gene expression by L1000 assay

Increased expression (29):
- CLGN (calmegin)
- H2BC12 (H2B clustered histone 12)
- PTPN12 (protein tyrosine phosphatase non-receptor type 12)
- HLA-DPB1 (major histocompatibility complex, class II, DP beta 1)
- SCARB2 (scavenger receptor class B member 2)
- CXCL8 (C-X-C motif chemokine ligand 8)
- CYP4B1 (cytochrome P450 family 4 subfamily B member 1)
- HMOX1 (heme oxygenase 1)
- PSAT1 (phosphoserine aminotransferase 1)
- LAPTM4B (lysosomal protein transmembrane 4 beta)
- COPA (coat protein complex I subunit alpha)
- ACSL3 (acyl-CoA synthetase long chain family member 3)
- CHI3L1 (chitinase 3 like 1)
- 1060P11.3
- TWSG1 (twisted gastrulation BMP signaling modulator 1)
- PTGS1 (prostaglandin-endoperoxide synthase 1)
- MCL1 (MCL1 apoptosis regulator, BCL2 family member)
- THBS1 (thrombospondin 1)
- SOCS2 (suppressor of cytokine signaling 2)
- CLIC4 (CLIC family member 4)
- C1QB (complement C1q B chain)
- H2BC12L (H2B clustered histone 12 like)
- IGF2BP3 (insulin like growth factor 2 mRNA binding protein 3)
- CTSD (cathepsin D)
- SQSTM1 (sequestosome 1)
- LMO3 (LIM domain only 3)
- NIBAN1 (niban apoptosis regulator 1)
- BCAT1 (branched chain amino acid transaminase 1)
- HLA-DPA1 (major histocompatibility complex, class II, DP alpha 1)

Decreased expression (51):
- ADA (adenosine deaminase)
- ALDH1A2 (aldehyde dehydrogenase 1 family member A2)
- AMD1 (adenosylmethionine decarboxylase 1)
- CA12 (carbonic anhydrase 12)
- CEACAM5 (CEA cell adhesion molecule 5)
- DACT1 (dishevelled binding antagonist of beta catenin 1)
- DLK1 (delta like non-canonical Notch ligand 1)
- EIF2S3 (eukaryotic translation initiation factor 2 subunit gamma)
- EIF5A (eukaryotic translation initiation factor 5A)
- FABP5 (fatty acid binding protein 5)
- FERMT1 (FERM domain containing kindlin 1)
- FKBP11 (FKBP prolyl isomerase 11)
- GUSBP11 (GUSB pseudogene 11)
- HSP90AA1 (heat shock protein 90 alpha family class A member 1)
- IGHM (immunoglobulin heavy constant mu)
- IGL (immunoglobulin lambda locus)
- IGLJ3 (immunoglobulin lambda joining 3)
- IGLV2-23 (immunoglobulin lambda variable 2-23)
- JAM3 (junctional adhesion molecule 3)
- JCHAIN (joining chain of multimeric IgA and IgM)
- KRT14 (keratin 14)
- KRT19 (keratin 19)
- LRRFIP1 (LRR binding FLII interacting protein 1)
- LTF (lactotransferrin)
- MAF (MAF bZIP transcription factor)
- MCM4 (minichromosome maintenance complex component 4)
- MTA1 (metastasis associated 1)
- NEBL (nebulette)
- NOP56 (NOP56 ribonucleoprotein)
- PCNA (proliferating cell nuclear antigen)
- POLG2 (DNA polymerase gamma 2, accessory subunit)
- POU2AF1 (POU class 2 homeobox associating factor 1)
- RGS5 (regulator of G protein signaling 5)
- RPL37A (ribosomal protein L37a)
- RPL38 (ribosomal protein L38)
- RSL1D1 (ribosomal L1 domain containing 1)
- S100A12 (S100 calcium binding protein A12)
- S100A9 (S100 calcium binding protein A9)
- S100P (S100 calcium binding protein P)
- SERPINB1 (serpin family B member 1)
- SERPINB5 (serpin family B member 5)
- SLC16A1 (solute carrier family 16 member 1)
- SNRPE (small nuclear ribonucleoprotein polypeptide E)
- SPARC (secreted protein acidic and cysteine rich)
- SRSF6 (serine and arginine rich splicing factor 6)
- STK26 (serine/threonine kinase 26)
- TLR4 (toll like receptor 4)
- TSPAN7 (tetraspanin 7)
- UCK2 (uridine-cytidine kinase 2)
- VCAN (versican)
- VSNL1 (visinin like 1)

Gene set: BRD-K36740062_GSK-1070916_HCC515_24_h_1.11_um
